Organism: Homo sapiens
Source: Harmonizome dataset LINCS L1000 CMAP CRISPR Knockout Consensus Signatures
Set type: gene perturbation
Association: gene-gene associations by differential expression of gene A following perturbation of gene B
Measurement: gene expression by L1000 assay

Increased expression (249):
SPRED2, TXLNA, PEG10, ABCC3, WDR7, UBR4, CDC20, TFF1, PDGFC, GNAS, AKAP8, HSPA1A, TGFBI, PLA2G2A, MARCKSL1, LGALS4, TAX1BP3, BST2, TIMM17B, TNIK, HSD17B2, TGFB1, LGALS3BP, AKR1B10, MAF,
WT1, PFKP, DLK1, AGR2, DIPK1A, TUBA4A, PARP12, CDKN1A, FBN2, TM4SF1, GNA11, ACADVL, ITGA3, LYST, CCND2, TENT5A, RTN1, MICALL2, CXCL13, CTPS1, KLHL41, PLK2, PRKCA, SLC26A3, LIPG,
TYMP, PLVAP, CAPRIN2, WDR13, TSPAN8, PNMA2, SMG7, CDH17, CDA, MN1, LPAR2, GOLM1, CLTB, C1QB, DACH1, FAM50A, TRIB2, PAN2, STK26, NCOR2, TES, BMP2, JUNB, LBH, NACC2,
SETBP1, HSPG2, NEFH, TPSAB1, SOBP, TACC3, MAN1C1, IL32, ALAS1, PFN1, OSBPL10, IGFBP5, SLC2A1, BRD4, SORBS1, PDE10A, GPX3, TPP1, KRT18, GRIA2, VPS37B, UROD, UCP2, NCAM1, GPX2,
DNAJB2, TCEAL2, REEP1, KRT7, HMGCS2, MYOT, RBM47, ACTN1, GALNT10, ITGAV, TNS3, TLK2, SULT1C2, CORO1A, ADGRG2, EEIG1, PDLIM7, RELB, FLNA, MVP, ITGB4, EPHA2, AZGP1, ARPC4, HERC6,
RAB8A, ZZEF1, MAP7D1, DNAJA3, PLXND1, ACTC1, CKM, PIP, DGKD, C1QA, HMGCS1, VWF, PYGB, DNM3, DES, IRAK1, MX1, TFF2, CXCL10, LONP1, RNF19B, LYPD1, NAV2, HEPH, ZC3H12A,
LARP1, DCLK1, MYH9, SLC39A14, NBEA, INAVA, SEC16A, IFI6, NELL2, PXDC1, KYNU, ADGRL3, C1R, SOX9, PDLIM5, CHGB, ZNF318, AIM2, SKIC2, CHMP4A, ZCCHC2, SOCS1, VPS4B, TNFRSF1A, ADGRE5,
ZNF91, GBP1, MBNL2, EGR2, HNRNPU, SPEN, FTH1, GAREM1, ARPP19, COL9A2, ADAMTS3, WWC3, MAN2A1, TSC22D2, OAS1, SLC24A3, MX2, IFI35, SEC24C, GOLGB1, PKM, SPINK1, SOX11, SPATA20, HAUS7,
EPHB4, PTBP1, CDC34, PIP5K1B, FUT8, WDR45, PHLPP1, PIK3CD, GTF2IRD1, ELF4, CRP, RBCK1, CDK17, DUSP5, SCG5, DGAT1, COPG1, STAT1, SDC4, GSPT2, MEST, GRWD1, SNCA, PER3, APOLD1,
PRUNE2, SLCO2B1, ELP1, GABRE, MPRIP, PANK2, TGM2, QSOX1, TLN1, GOLGA8A, SEC24A, FHL2, C1RL, LUZP1, NAP1L2, LMO3, CLSTN2, ATP2A1, SH3BGRL, HK2, CDK11A, PLXDC1, MAGED1, TSPAN15

Decreased expression (250):
HERPUD1, TACSTD2, DEFB1, FZD6, CHAC1, FOXC1, ASRGL1, CSTA, SDC2, S100A9, GABRP, ADIRF, EMP2, MYO1B, WFDC2, IGFBP2, S100A7, KRT5, PSAT1, CSRP2, CASP2, NUDT9, CPM, HOXC6, SCGB2A1,
MME, LCN2, HS3ST1, SNAPC3, PDP1, SPON1, KCTD20, RAB25, DSP, IL1R1, DAXX, ESRP1, EXOC5, CLDND1, PCYOX1, CEBPA, FABP5, KRT15, XPO7, GRB7, METRN, ALDH5A1, TMEM47, PAPSS1, SPON2,
GYPC, DCK, GLUL, MAP2K6, FAIM, BPHL, ATP6V1C1, AZIN1, SCGB1A1, GTF2I, IRF6, NUDT21, COLEC12, C4BPA, ASNSD1, SDHAF3, ABHD17B, UQCRC2, UPK1B, STEAP1, CHN1, B3GNT2, CFAP20, PTGES, FKBP5,
CCL14, RRAGA, POLE2, ALDH1A3, TRAM1, DAZAP2, ANXA1, ADAM10, RCN2, CALD1, HSBP1, RARRES1, CD200, BTG1, HILPDA, MPZL2, TMT1A, CXADR, RAD51AP1, EPHX1, ELF3, COL1A2, CYP4B1, CD99, S100A2,
FOLR1, EFHD1, B3GALNT1, MDFIC, COG7, GGH, SCAMP1, ADD3, SSR1, EYA2, KCNJ15, SORD, RNFT1, GPM6B, LITAF, LYPLA1, PRIM2, GPNMB, SRSF1, DNAJB9, VTCN1, NIP7, KRCC1, ECI2, SLC15A2,
ASF1A, INSIG1, PRNP, CLEC2B, RRAS2, MED6, STAT3, PBK, MYH10, CST6, MAL, ZBTB18, HIP1, COMMD10, MSX1, HEBP2, MECOM, PEX2, PAK1IP1, BCAT1, NAAA, HADHA, UBE2H, RGCC, OAT,
GDE1, PECR, CLDN10, CD48, ABI2, CDH1, TMEM50B, STIMATE, MRS2, GUCY1A1, SERPINF1, SH3YL1, RDX, SERPINB3, ARL3, MUC4, YIPF5, PIGC, SDF2L1, DBT, TERT, GATC, LCP1, LY6D, SFTPC,
TMOD3, CSTB, MNAT1, LILRA4, CD59, IFT57, TGFBR2, CAPRIN1, TSPAN31, UBB, GABARAPL2, DNTT, RLN1, MUC16, GPER1, ANXA2P2, NTS, MAGT1, HMGCR, AMACR, FGFR4, RNASET2, BPGM, IL10RB, EREG,
CLN5, PPID, SDHD, MTERF3, MRPS18B, RIDA, GLTP, RMND1, AP1S1, CYB5B, RAB40B, TPBG, POLR2D, TDP2, CFI, RPL39L, DHRS3, TANK, OVGP1, TMEM14B, UBE2NL, TXN, ACOT13, KCTD12, KRT13,
BCL11A, SSBP1, LPAR6, JPT2, NT5E, GRHL2, NPM1, MTFR1, RPS5, HEY1, CRELD2, RBBP8, ATG5, ID4, HP1BP3, MYLIP, SCGB1D2, POLR2K, MOB4, SLC38A2, KRT19, PPL, C1QTNF3, SLC39A8, ELP3

Gene list: CA5A
carbonic anhydrase VA, mitochondrial. Carbonic anhydrases (CAs) are a large family of zinc metalloenzymes that catalyze the reversible hydration of carbon dioxide. They participate in a variety of biological processes, including respiration, calcification, acid-base balance, bone resorption, and the formation of aqueous humor, cerebrospinal fluid, saliva, and gastric acid. They show extensive diversity in tissue distribution and in their subcellular localization. CA VA is localized in the mitochondria and expressed primarily in the liver. It may play an important role in ureagenesis and gluconeogenesis. CA5A gene maps to chromosome 16q24.3 and an unprocessed pseudogene has been assigned to 16p12-p11.2. [provided by RefSeq, Jul 2008] (NCBI Entrez Gene Database, 763)
Link: https://ncbi.nlm.nih.gov/gene/763
